Organism: Homo sapiens
Source: Harmonizome dataset DeepCoverMOA Drug Mechanisms of Action
Set type: drug perturbation
Association: gene-small molecule associations by differential expression of gene following small molecule perturbation
Measurement: protein expression by mass spectrometry

High expression (100):
- CBLL1 (Cbl proto-oncogene like 1)
- MPZL2 (myelin protein zero like 2)
- RPS6KC1 (ribosomal protein S6 kinase C1)
- MIEN1 (migration and invasion enhancer 1)
- CBY1 (chibby 1, beta catenin antagonist)
- H3C1 (H3 clustered histone 1)
- EEF1A1 (eukaryotic translation elongation factor 1 alpha 1)
- CNTNAP3 (contactin associated protein family member 3)
- ADSS1 (adenylosuccinate synthase 1)
- FN3K (fructosamine 3 kinase)
- ATP5F1D (ATP synthase F1 subunit delta)
- WDR20 (WD repeat domain 20)
- MYL3 (myosin light chain 3)
- PIAS3 (protein inhibitor of activated STAT 3)
- METAP1D (methionyl aminopeptidase type 1D, mitochondrial)
- CDC25B (cell division cycle 25B)
- PRR5 (proline rich 5)
- MRNIP (MRN complex interacting protein)
- ZNF142 (zinc finger protein 142)
- ZNF440 (zinc finger protein 440)
- CARD19 (caspase recruitment domain family member 19)
- PSRC1 (proline and serine rich coiled-coil 1)
- TASP1 (taspase 1)
- GTF2A1 (general transcription factor IIA subunit 1)
- TRAIP (TRAF interacting protein)
- MSX1 (msh homeobox 1)
- SEC14L1 (SEC14 like lipid binding 1)
- DOHH (deoxyhypusine hydroxylase)
- ACAP3 (ArfGAP with coiled-coil, ankyrin repeat and PH domains 3)
- MAST3 (microtubule associated serine/threonine kinase 3)
- CSTF2 (cleavage stimulation factor subunit 2)
- RAD9A (RAD9 checkpoint clamp component A)
- CTTNBP2 (cortactin binding protein 2)
- RIMOC1 (RAB7A interacting MON1-CCZ1 complex subunit 1)
- RANBP17 (RAN binding protein 17)
- LMOD1 (leiomodin 1)
- ATF7 (activating transcription factor 7)
- CYP4F22 (cytochrome P450 family 4 subfamily F member 22)
- POLR2I (RNA polymerase II subunit I)
- XTBD1 (XRN2 binding domain containing 1)
- POP5 (POP5 ribonuclease P/MRP subunit)
- TAF9B (TATA-box binding protein associated factor 9b)
- ADGRF1 (adhesion G protein-coupled receptor F1)
- NKIRAS2 (NFKB inhibitor interacting Ras like 2)
- UBL5 (ubiquitin like 5)
- KYAT1 (kynurenine aminotransferase 1)
- HTT (huntingtin)
- LYPLA2 (lysophospholipase 2)
- ERH (ERH mRNA splicing and mitosis factor)
- DET1 (DET1 partner of COP1 E3 ubiquitin ligase)
- ZNF236 (zinc finger protein 236)
- FABP5 (fatty acid binding protein 5)
- PET117 (PET117 cytochrome c oxidase chaperone)
- DUSP6 (dual specificity phosphatase 6)
- TIMCC (TIM double twin CX3C motif chaperone)
- NME6 (NME/NM23 nucleoside diphosphate kinase 6)
- ZNF552 (zinc finger protein 552)
- TTC8 (tetratricopeptide repeat domain 8)
- TXNL4B (thioredoxin like 4B)
- POMP (proteasome maturation protein)
- XDH (xanthine dehydrogenase)
- COPZ1 (coat protein complex I subunit zeta 1)
- RPE (ribulose-5-phosphate-3-epimerase)
- ATP8B1 (ATPase phospholipid transporting 8B1)
- PDE2A (phosphodiesterase 2A)
- EHF (ETS homologous factor)
- AADAT (aminoadipate aminotransferase)
- C15orf40 (chromosome 15 open reading frame 40)
- SF1 (splicing factor 1)
- NSMCE2 (NSE2 SUMO ligase component of SMC5/6 complex)
- SRI (sorcin)
- PCDH1 (protocadherin 1)
- TRMT112 (tRNA methyltransferase activator subunit 11-2)
- NUDT1 (nudix hydrolase 1)
- GNB1 (G protein subunit beta 1)
- MON1A (MON1 vesicular trafficking associated A)
- CLUH (CLUH binding protein of NUMT mRNA)
- CADPS2 (calcium dependent secretion activator 2)
- NEBL (nebulette)
- VWDE (von Willebrand factor D and EGF domains)
- SIK2 (salt inducible kinase 2)
- PIP4P2 (phosphatidylinositol-4,5-bisphosphate 4-phosphatase 2)
- NDUFAB1 (NADH:ubiquinone oxidoreductase subunit AB1)
- RERE (arginine-glutamic acid dipeptide repeats)
- ZMAT5 (zinc finger matrin-type 5)
- MTPN (myotrophin)
- GSTO2 (glutathione S-transferase omega 2)
- LTAP1 (lipid transport auxiliary protein 1)
- DENND5B (DENN domain containing 5B)
- SERF2 (small EDRK-rich factor 2)
- SMIM12 (small integral membrane protein 12)
- LARGE2 (LARGE xylosyl- and glucuronyltransferase 2)
- DYNLL2 (dynein light chain LC8-type 2)
- COPE (coat protein complex I subunit epsilon)
- TNRC18 (trinucleotide repeat containing 18)
- BCAS2 (BCAS2 pre-mRNA processing factor)
- ZNF587 (zinc finger protein 587)
- RNH1 (ribonuclease/angiogenin inhibitor 1)
- MDM2 (MDM2 proto-oncogene)
- ADIRF (adipogenesis regulatory factor)

Low expression (98):
SBSN, AZGP1, PTPRU, B3GALNT2, PIGQ, SYNE1, SKIL, STC2, FBXO44, ECM1, GK, NDFIP1, SERINC1, PIP, B4GAT1, ZNF724, TNFRSF10B, PLEKHA3, ZRANB1, FGD6, H1-0, KAT14, ZNF616, AP1S2, FBRSL1,
RIC1, ZNF691, JUN, ICAM5, CD63, SH3RF2, CPA4, SLC45A1, TAPT1, ARL13B, TULP3, CEMIP, PCSK9, CASP10, TXNDC11, ZSWIM8, NES, CERCAM, ACSL6, TACSTD2, C6orf132, TIMP2, PTPRE, MYH6, BTBD3,
EPS8L1, LCORL, WTAP, CCDC88A, TPM1, MARCKS, RAPH1, APOE, GDE1, MAFF, LAMB3, PRRG1, PPP1R15B, TIGD5, TMEM263, FGFR1OP2, PAFAH2, ATP11B, NAV3, NDUFA11, HEXIM2, TMC6, BRD9, TMEM39A, UPP1,
ZNF200, IFITM3, CDC34, LAMP2, PHLDB3, FN1, SC5D, MYBL2, BCAR3, ZDHHC18, FLNA, HDAC4, CNTROB, FLNB, PPP1R35, SLC38A1, PLEKHF1, MCF2L, CBFA2T2, CCNE1, PAQR7, MTERF1, FOSL1

Gene set: Tofacitinib
Link: https://pubchem.ncbi.nlm.nih.gov/compound/9926791
